Organism: Homo sapiens
Source: Harmonizome dataset Tahoe Therapeutics Tahoe 100M Perturbation Atlas
Set type: drug perturbation
Association: gene-drug perturbation associations by differential expression of gene following drug perturbation
Measurement: gene expression by RNA-seq

Increased expression (100):
PTMA, RPS8, TJP1, RBMS3, RPS12, SET, RBPJ, WSB1, RPS6, ERO1A, ANKRD12, PRELID2, FLNB, MXI1, RPS4X, RPL12, GOLGA4, CACNB4, RPL9, TPM4, RPL17-C18orf32, RPS2, RPL35A, RPS17, RPL34,
RACK1, NFAT5, SQSTM1, RPL31, GNPDA1, CAMK1D, GBE1, ARL4C, PYGB, TMSB4X, SBF2, GAPDH, EVI5, RPL11, RPL23, PRRC2C, ZMYM2, ZNF292, SPRY1, TAF15, RPLP1, TPT1, PNISR, THOC2, CAMTA1,
RPS11, SOX6, MAP3K14, YEATS2, BIRC6, CALM2, KHDRBS1, SERINC1, SNAPC3, PRKAG2, USP34, TOP2A, RPL37, AKAP9, RPL5, TOB1, HNRNPA3, RBM25, TMEM65, ENOSF1, CENPF, RPL26, RPS19, ANKRD36C, LPP,
GYS1, OGA, MKI67, TXNIP, CHSY1, UBE2E1, FAM162A, PRKRIP1, VPS13A, TENT4A, RPS21, RPS10, ANKRD36, HSPA8, SLC17A5, PTTG1IP, RPL32, NFIA, DENND4A, BNIP3L, RPL7, RPL36, ASXL1, EIF5B, ABCC1

Decreased expression (100):
- PKM (pyruvate kinase M1/2)
- PDE4D (phosphodiesterase 4D)
- EEF2 (eukaryotic translation elongation factor 2)
- HSPA5 (heat shock protein family A (Hsp70) member 5)
- AHNAK (AHNAK nucleoprotein)
- FOXP1 (forkhead box P1)
- HDAC9 (histone deacetylase 9)
- EGFR (epidermal growth factor receptor)
- VCL (vinculin)
- B3GALT1 (beta-1,3-galactosyltransferase 1)
- CPED1 (cadherin like and PC-esterase domain containing 1)
- UBC (ubiquitin C)
- POTEF (POTE ankyrin domain family member F)
- SCD (stearoyl-CoA desaturase)
- GLI3 (GLI family zinc finger 3)
- ZFAND3 (zinc finger AN1-type containing 3)
- RHOA (ras homolog family member A)
- PDE4B (phosphodiesterase 4B)
- NBEA (neurobeachin)
- BMP10 (bone morphogenetic protein 10)
- IMMP2L (inner mitochondrial membrane peptidase subunit 2)
- TSC22D1 (TSC22 domain family member 1)
- PDIA3 (protein disulfide isomerase family A member 3)
- CITED2 (Cbp/p300 interacting transactivator with ED-rich tail 2)
- ALDH1A2 (aldehyde dehydrogenase 1 family member A2)
- ENO2 (enolase 2)
- IFI16 (interferon gamma inducible protein 16)
- RABGAP1L (RAB GTPase activating protein 1 like)
- P4HB (prolyl 4-hydroxylase subunit beta)
- PARD3 (par-3 family cell polarity regulator)
- EFNA5 (ephrin A5)
- EXOC4 (exocyst complex component 4)
- NCEH1 (neutral cholesterol ester hydrolase 1)
- ZMYND8 (zinc finger MYND-type containing 8)
- CRPPA (CDP-L-ribitol pyrophosphorylase A)
- EEF1G (eukaryotic translation elongation factor 1 gamma)
- CYB5B (cytochrome b5 type B)
- PHLDA1 (pleckstrin homology like domain family A member 1)
- STAT1 (signal transducer and activator of transcription 1)
- JUN (Jun proto-oncogene, AP-1 transcription factor subunit)
- PDGFC (platelet derived growth factor C)
- TEAD1 (TEA domain transcription factor 1)
- EML4 (EMAP like 4)
- PRUNE2 (prune homolog 2 with BCH domain)
- EXOC6B (exocyst complex component 6B)
- SPRY4 (sprouty RTK signaling antagonist 4)
- HSP90B1 (heat shock protein 90 beta family member 1)
- ZNF438 (zinc finger protein 438)
- SSBP2 (single stranded DNA binding protein 2)
- MLIP (muscular LMNA interacting protein)
- CNOT2 (CCR4-NOT transcription complex subunit 2)
- PICALM (phosphatidylinositol binding clathrin assembly protein)
- ANKRD11 (ankyrin repeat domain 11)
- ZBTB20 (zinc finger and BTB domain containing 20)
- XKR6 (XK related 6)
- ZNF207 (zinc finger protein 207)
- CTNNA1 (catenin alpha 1)
- TMSB10 (thymosin beta 10)
- SLC1A3 (solute carrier family 1 member 3)
- BPNT2 (3'(2'), 5'-bisphosphate nucleotidase 2)
- EIF4A1 (eukaryotic translation initiation factor 4A1)
- PCBP2 (poly(rC) binding protein 2)
- GALNT5 (polypeptide N-acetylgalactosaminyltransferase 5)
- INPP4B (inositol polyphosphate-4-phosphatase type II B)
- ZNF638 (zinc finger protein 638)
- SLC38A2 (solute carrier family 38 member 2)
- DOCK1 (dedicator of cytokinesis 1)
- HSP90AB1 (heat shock protein 90 alpha family class B member 1)
- SCFD2 (sec1 family domain containing 2)
- PDE7B (phosphodiesterase 7B)
- PPP1R15A (protein phosphatase 1 regulatory subunit 15A)
- PTPRG (protein tyrosine phosphatase receptor type G)
- SLC7A1 (solute carrier family 7 member 1)
- SFPQ (splicing factor proline and glutamine rich)
- PHF14 (PHD finger protein 14)
- TASOR2 (transcription activation suppressor family member 2)
- FER (FER tyrosine kinase)
- ITGB1 (integrin subunit beta 1)
- ENOX1 (ecto-NOX disulfide-thiol exchanger 1)
- EEF1A1 (eukaryotic translation elongation factor 1 alpha 1)
- SHC1 (SHC adaptor protein 1)
- ACACA (acetyl-CoA carboxylase alpha)
- IARS1 (isoleucyl-tRNA synthetase 1)
- UBR5 (ubiquitin protein ligase E3 component n-recognin 5)
- CMSS1 (cms1 ribosomal small subunit homolog)
- SLC7A11 (solute carrier family 7 member 11)
- PTEN (phosphatase and tensin homolog)
- ARIH1 (ariadne RBR E3 ubiquitin protein ligase 1)
- ETNK1 (ethanolamine kinase 1)
- BAZ2B (bromodomain adjacent to zinc finger domain 2B)
- TCF12 (transcription factor 12)
- SEC24D (SEC24 homolog D, COPII component)
- AHI1 (Abelson helper integration site 1)
- PARD3B (par-3 family cell polarity regulator beta)
- DYRK1A (dual specificity tyrosine phosphorylation regulated kinase 1A)
- CCNL1 (cyclin L1)
- TTC28 (tetratricopeptide repeat domain 28)
- ENO1 (enolase 1)
- ECT2 (epithelial cell transforming 2)
- EIF4G1 (eukaryotic translation initiation factor 4 gamma 1)

Gene list: Malotilate_SNU-1
Malotilate perturbation in SNU-1 cell line (Tahoe Therapeutics)
